Increased/decreased drug resistance in A2780, Olaparib 5.0 µM
Homo sapiens, BioGRID ORCS

Hit genes cause increased or decreased sensitivity to Olaparib

Cells: A2780 (Ovarian Cancer Cell Line)
Setup: Drug Exposure, 7 Days, Olaparib 5.0 µM
Phenotype: response to chemicals
Library: GECKO v2 (CRISPRn, knockout, Cas9)
Format: Pool, positive and negative selection
Genes scored: 19937
Analysis: Z-score based on MAGECK score
Study: Fang P (2019), PMID 31508509

Hits (20):
- RPS24 (ribosomal protein S24): Z-score 23.2
- PARP1 (poly(ADP-ribose) polymerase 1): Z-score 21.3
- KRTAP15-1 (keratin associated protein 15-1): Z-score 12.9
- GGT6 (gamma-glutamyltransferase 6): Z-score 11.7
- PA2G4 (proliferation-associated 2G4): Z-score 8.58
- CCDC110 (coiled-coil domain containing 110): Z-score 8.52
- ZNF470 (zinc finger protein 470): Z-score 7.55
- NBPF9 (NBPF member 9): Z-score 5.65
- RITA1 (RBPJ interacting and tubulin associated 1): Z-score 4.8
- LOXL1 (lysyl oxidase like 1): Z-score 3
- ELOVL7 (ELOVL fatty acid elongase 7): Z-score 1.28
- TNRC6C (trinucleotide repeat containing adaptor 6C): Z-score 1.24
- PIK3C2G (phosphatidylinositol-4-phosphate 3-kinase catalytic subunit type 2 gamma): Z-score 0.805
- TFPI2 (tissue factor pathway inhibitor 2): Z-score -2.36
- ADAMTS9 (ADAM metallopeptidase with thrombospondin type 1 motif 9): Z-score -3.47
- NUP85 (nucleoporin 85): Z-score -4
- NME2 (NME/NM23 nucleoside diphosphate kinase 2): Z-score -4.35
- IL21 (interleukin 21): Z-score -7.62
- MOSPD3 (motile sperm domain containing 3): Z-score -7.67
- OR5J2 (olfactory receptor family 5 subfamily J member 2): Z-score -11.9
